Set: Oxiconazole-1500 mg/kg in Corn Oil-Rat-Liver-1d
Species: Rattus norvegicus
Database: Enrichr library DrugMatrix
Set type: genes differentially expressed in rat or human cells and tissues after a compound
Resource: https://ntp.niehs.nih.gov/drugmatrix/

Up-regulated or higher (298):
Hspa5, Myh9, Rab5if, Npc2, Cdc50a, Rsl1d1, Dnajc15, Ube2l6, Stx5, HSD3B, Atp6v0b, Uqcrh, Tyrobp, Clu, Carhsp1, Ndufa5, Sptlc1, Cyp7a1, Nrbp2, Copz1, Mpst, Nme2, Ppdpf, Itpa, Abcb11,
Kdelr1, Rps11, Sar1b, Gcgr, Cops4, Creld2, Lcn2, Eif4a1, Dnlz, Puf60, Son, Psmd4, Tmed7, Ncln, Dnpep, Ldhal1, Rps6, Tnfrsf1a, Sparc, Mpnd, Rpl32, Ndufs7, Ndufb8, Cnpy3, Mbd3,
Atg101, C7h8orf82, Idi1, Gadd45gip1, Selenow, Hrg, Stat3, Ndufa3, Rab17, Ubl3, Lman1, Ccdc167, C9, Rpsa, Urah, Rpl21, Rbis, Eef2, Pemt, Pmvk, Wdr12, Usp18, Fcgrt, Proc, F10,
Tcp1, Cops6, Fetub, C13h1orf115, Trim27, Pts, Adprs, Psmb7, Akt1, Itih3, Fkbp11, Cd302, Serpina10, C3, S100a16, Immt, Rps19, Mtarc2, Cp, Cuta, Acadvl, C2, Grhpr, Adora3, Ntmt1,
Serping1, Fbl, Itih4, Plekhb1, S100a9, Jak3, Tmem214, Exosc4, RGD1561181, Thap3, Lbp, Fbxw5, Rpl29, Eif3g, Derl1, C4bpa, Cxcl1, Ctsl, Smpd1, Tagln2, Cic, Fcna, Apcs, Clk4, Rnf10,
Ttc13, Mrpl16, Med1, C1qa, Rps15, Serpina3c, Jagn1, Glod5, Timm10b, Slc22a7, Upb1, Slc25a10, Pcolce, Tmem97, Ttc1, Prkar2a, Lamtor2, Sdf2l1, Tacr1, Glul, Aspg, Eef1b2, Gc, Bola1, Psmd2,
Stt3b, Pdia5, C1s, Rrbp1, Nit1, Tgoln2, A2m, Klkb1, Scp2, Asgr1, Gda, Map2k5, Cyp2c6, Sod2, Cops9, Lrp1, Sec11c, Entpd4, C5l1, Tgm2, Park7, Acp2, Fam98a, Gmppa, Cisd3,
Fth1, Cox19, Ssr2, Nr1h3, Psmc4, Arl2bp, Mvk, Zeb1, Bsg, Erp29, Xylb, Yipf1, Manf, Os9, Plbd2, Rps10, Crat, Stap2, Rnd2, Tpt1, Pigr, Abhd2, Cyp1a2, Pitpnb, Ninj1,
Ei24, Mpp1, Rps3a, C1qb, Mxd4, Raly, Cideb, C4bpb, Psmb10, Ube2z, Wbp1l, Fgb, Dnajc3, Rarres2, Oas1k, Orm1, Pecr, Sfpq, Tprg1l, Slc22a18, Galnt2, Hp, Serpina11, Rpl12, Psmc2,
Churc1, Popdc2, Gabarap, Pacc1, Bag3, Emc3, Lamp1, Msrb1, Serpina3n, Prxl2b, Tubb4b, Uqcc2, Cavin3, Hmox1, Cope, Emc10, Gsap, Nomo1, Nlgn2, Diaph1, Sts, Vtn, Gck, Atp2b1, Rps17,
Sec22b, Ube2g2, Fmo5, Cd74, Nherf1, Fuca1, RGD1563521, Mogs, Psmd3, Nsun2, Psma6, Akr1a1, Ip6k1, Dnajb9, Dohh, Atp5mf, Mvd, Rnaset2, Etfb, Yars1, Tmem150a, Psenen, Rps20, Mrps12, Sars1,
Nptxr, Naxd, Esd, Rpl39, Stard10, C1qc, Ppcs, Timm13, Stat2, Ccl6, Tmem176a, Hspa8, Rps8, Tmed9, Isyna1, Tmem256, Irak1, Ddx24, F5, Tmem205, Amigo3, Urod, Dpagt1

Down-regulated or lower (302):
Aadac, Aadat, Abcc2, Abhd14b, Abi1, Acaa2, Acadm, Acat1, Acly, Acox1, Acsl1, Acsl4, Adh1c, Adhfe1, Adi1, Adtrp, Auh, Ahcy, Aifm1, Akap4, Akr1c14, Akr1d1, Akr7a3, Alb, Aldh3a2,
Aldh6a1, Ang, Aox1, Apoa1, Apoa2, Apoc1, Apoe, Arf4, Arhgef19, Asic3, Tat, Atp5f1c, Atp5mc1, Atp5mc2, Atp5mc3, Atp5pb, Atp5po, Avpr1a, Azgp1, Baat, Bcap31, Bckdhb, Bet1, Bkgd, Btf3,
Bzw1, C10h5orf15, Ca3, Calm2, Canx, Cbr4, Cd1d1, Cdc42, Cdh1, Cdo1, Cebpa, Cept1, Ces1c, Ces1e, CES5, Cfi, Chpt1, Cisd1, Clpx, Cmbl, Cmpk1, Comt, Cox5a, Cpb2, Cpeb4,
Cpq, Crem, Crot, Cstb, Cth, Ctsc, Cyb5a, Cycs, Cyp2c11, Cyp2c22, Cyp2e1, Cyp2f4, Cyp3a18, Cyp3a23-3a1, Cyp4f6, Cyp51, Ddc, Dhtkd1, Dio1, Dmgdh, Uox, Dpp4, Dpyd, Dram2, Dstn,
Ebp, Echs1, Eci3, Ehhadh, Enpep, Enpp2, Enpp3, Ephx1, Ethe1, Fabp1, Fabp7, Fads1, Fads2, Fah, Fbp1, Fmo1, Fmo3, G0s2, G6pc1, Gamt, Gbe1, Gckr, Gclc, Gclm, Gdi2,
Gjb1, Gjd2, Gk, Gldc, Glyatl2, Gnmt, Gnpnat1, Golga7, Gpha2, Gsta2, Gstm1, Gsta3, Gstt3, Gusb, Hacd2, Hacl1, Hadh, Hadhb, Hal, Hao2, Hibadh, Hmgcs1, Hnrnpk, Hprt1, Hsd17b10, Hsd17b12,
Hsd17b2, Hspb8, Hspe1, Ibsp, Icam1, Id3, Insig2, Katnbl1, Kcna2, Khk, Pnp, Kynu, Lage3, Lamp2, Lamtor1, Lcat, Lgals8, Lipc, LOC120101643, LOC302085, LOC685548, Lypla1, Mag, Mal2, Maob,
Marchf6, Mat1a, Mcee, Me1, Mgmt, Mgst1, Mif, Mpc1, Mrfap1, Mrps5, Mtch2, Ndfip1, Ndufv2, Nedd4, Nek7, Nfe2l2, Nipsnap1, Nit2, Nme1, Npm1, Nr1h4, Nrep, Nsdhl, Osgin1, Otc,
P4hb, Pabir1, Pah, Pck1, Pdia3, Perp, Pgap6, Pgk1, Pgrmc1, Pklr, Plg, Pnrc1, Pon1, Pon2, Ppa1, Ppif, Ppp1cc, Ppp4r3a, Prdx1, Prdx2, Prdx4, Prodh2, Prph, Psma1, Psma2,
Psmb3, Psmg1, Ptgr1, Rbp1, Rcbtb2, Retsat, RGD1565157, RGD1565889, Rheb, Rida, Rmnd5a, Rnase4, Rnf5, Rnls, Rpl10, Rrp7a, RT1-Da, Sc5d, Sccpdh, Sdcbp, Sdhd, Sec11a, Selenbp1, Selenof, Selenop,
Serf2, Serp1, Serpina3m, Serpind1, Shmt2, Sigmar1, Slc10a1, Slc19a2, Slc22a1, Slc25a3, Slc25a30, Slc27a2, Slc2a2, Slc37a4, Slco1a1, Smad5, Smim14, Sod1, Spcs3, Sptbn1, Srsf5, Stac3, Stmp1, Stradb, Sub1,
Suclg1, Sult1a1, SULT1C1, Sult1e1, Sult2a1, Sypl1, Tent2, Timm23, Tln2, Tmbim6, Tmed2, Tmem14c, Tram1, Tst, Txn1, Txnip, Ube2b, Ubqln1, Ugp2, UGT1A6, Ugt2b15, Uqcrc2, Vkorc1, Vps29, Vps51,
Zfp36l1
